Organism: Homo sapiens
Source: Harmonizome dataset LINCS L1000 CMAP CRISPR Knockout Consensus Signatures
Set type: gene perturbation
Association: gene-gene associations by differential expression of gene A following perturbation of gene B
Measurement: gene expression by L1000 assay

Increased expression (250):
CCDC86, TM9SF3, RBM47, VCAN, WASHC4, PDGFC, SH3BP4, DHRS7, SELL, ACAA1, RPS4Y1, TIMM9, TNFSF10, NKX3-1, VNN1, TLR4, IQGAP2, TSPAN4, SPOCK1, PCNA, HOXB6, THBS2, AKR1B10, KYNU, CSGALNACT1,
VEGFC, BICC1, ACSL1, PLAAT4, ATP10A, RAB11FIP2, ACP3, PDZK1IP1, ZNF91, FUCA1, ANPEP, GOLM1, GSTT1, CREB3L1, MSMB, TXNIP, TLE1, RNF128, SMS, FBP1, BAG2, SOAT1, ALDH6A1, CFB, STUB1,
RPL36, MBL2, MZT2A, CD86, ARG1, TMT1A, MAF, CPS1, AGT, KRT18, EEF1D, ASRGL1, SPATS2L, WNT5A, MET, KLHL9, SNX10, PECR, EIF5A, APOL1, RSL1D1, P4HB, RNASE6, KCNJ16, AHSG,
MRPS2, RBKS, ACAD8, TNFSF4, GCLC, TTC38, GLDC, SLC1A1, STC1, KDELR3, ADO, CYFIP2, PLXNC1, SORL1, RNASET2, CNN2, ERAP2, F5, DSE, CX3CR1, HHEX, PDZK1, KLK2, ABL1, DEFB1,
STXBP2, RHOBTB3, ATP5F1D, GPX3, RAB31, FECH, IGF1, GMDS, FCGR2B, BNC2, CLDN10, ADAM28, NACC2, APBB2, TBL1X, FBN1, KLK3, PLIN3, TSPAN8, HNMT, DIPK1A, HSD17B4, ECHS1, MYLK, SLC4A1,
CHMP6, PLK2, UGDH, CDH6, SAA4, TGM2, BLNK, ARFGAP3, ATP8B4, MLXIP, SLC4A4, PYCR1, PLPPR1, TBL2, PEBP1, VAMP8, WFDC1, NT5E, PIP4K2A, COL4A5, RRBP1, SELPLG, PLOD1, APOH, MARCHF1,
TARP, IPO13, SSR1, AFP, SUCLG2, CTSC, C11orf24, FGL2, PLXNB2, MPST, FEZ1, CCND2, VGLL4, SHROOM2, QPCT, ITIH2, COLEC12, PRKD1, ORM1, CRK, CREB3L2, ALDH1A1, BHMT2, ADCY1, SLC25A37,
ERMP1, PPP1R26, FARP1, SPON2, SERPINA1, ZKSCAN1, FOXC1, PGM3, YIF1A, COPZ1, DTX4, APOM, CRYL1, NDUFV1, ANG, AOX1, A2M, BNIP3, EPAS1, DHRS1, PAEP, SIRT3, APOA2, UGT2B28, PRDX2,
NID2, SULT1C2, CRAT, CD53, ABCG2, CXCL5, TM4SF4, CDK2AP2, NOTCH2, EPHX1, RAB3B, HMG20B, ARL5A, NAAA, SLC12A8, FKBP11, UBE2N, CDH16, KLRB1, CXCL12, CEL, PRF1, HERPUD1, HSPB8, FPR1,
NCOA4, PRKCSH, YIPF5, EIF3M, PHB2, TSKU, POLDIP2, FGB, GPR65, RPL36AL, MARCHF8, SACS, MPP1, DDAH1, PXN, MS4A4A, RAB17, TGFA, MXRA5, CRYM, GNAL, SEC13, ENTPD1, FAAH, PIPOX

Decreased expression (250):
SLC5A6, CHI3L1, CAV1, ATF3, DNMT3A, FABP5, MKNK1, MMP9, C2CD5, TUBA1A, KRT5, RAPGEF5, AQP3, CNN3, MTHFD2, MGP, SPARCL1, CXCL14, MEN1, ENO2, FRZB, ARID4A, FXYD3, KRT15, HPGD,
IGFBP2, RPA3, PKP1, CSTA, EMP1, FABP4, TOB1, BEX3, EFNB2, DLD, MREG, GPRC5A, GCH1, GABRP, CRABP1, CRABP2, DKK1, FABP7, MAP7, TSPAN13, RGCC, ANXA1, NTRK2, C14orf132, CDKN1B,
ARID4B, PENK, GPM6B, CHAC1, KRT14, TIMP3, CDC25B, ATP1A1, NEDD9, CEACAM6, BCAT1, GEM, CHGB, RNASE1, PELI1, CDKN2C, INSM1, SYBU, DPYSL2, MIR22HG, H2BC5, SPRY2, CYCS, EFEMP1, SCD,
H2BC12, CSRP1, ARMCX1, ZIC1, EMP2, RND3, HSPA2, ESRP1, ZMYM2, CD52, IFI6, PCSK1, SIK1, LMO3, IL13RA2, PLA2G4C, MAB21L2, EIF5, NRCAM, BBOX1, CEBPB, H2BC9, GPNMB, ID3, JUND,
SLC26A3, ID1, NEBL, KRT81, MYO1B, SEZ6L2, TRIM29, MDK, STC2, PCOLCE2, ABHD6, LAMP3, NETO2, CYP4B1, FASTKD5, ABCC1, CALML3, CSRP2, ETNK1, CD9, ABCA5, SV2A, CEP15, MMP3, CYP26B1,
CXCL8, DSG3, PIGT, CXCL13, AK1, BAMBI, THBD, VEGFA, GRN, TCIM, DYRK1A, VTCN1, PRSS12, MFAP4, MIA, SPINT2, CTSK, USP7, GGH, H1-2, PELI2, NDRG4, TPX2, LEFTY1, S100A14,
UBE2C, ID4, SYNM, ASNS, LUM, JUNB, IFI27, NRIP3, SDCBP, BTG1, RCN2, IGFBP4, TCEAL9, NFASC, NLRP2, U2AF1, PTK7, PUS7, TMEM131L, SPRY4, CLU, TP53I3, ASS1, SLC2A6, S100A8,
MEG3, AOC1, ZFAND5, PAPSS1, CFAP20, FSCN1, ICA1, CNTN1, NOL3, ZBTB10, GUCY1A1, TRIM2, VCPKMT, CBX1, TAGLN, NAMPT, KRT16, TOX, FXYD6, EPB41L2, TMSB15A, XIC, PRAME, MSX1, MTUS1,
ITPR3, ZNF331, ARHGEF2, SGK1, APOD, IFI44, NDUFB1, ARMCX6, NRN1, PPP3R1, CIAO3, SLPI, MARCKSL1, TOPORS, PDZD2, PLXNA1, H2AC8, EGR4, LAMA3, TUBB2B, RBM25, TAX1BP3, IGFBP5, MEOX2, PITX3,
LTBP2, RFTN1, TFF3, ADRA2A, TENT5A, RRM2, DDX24, BCL11A, APLP1, GALNT6, DUSP4, CD83, NFAT5, PTH2R, G0S2, YWHAQ, ADH1B, HIRA, CA4, C1S, MAB21L1, TBCC, POSTN, PLXNA2, PSMA7

Set: CEBPG
CCAAT/enhancer binding protein (C/EBP), gamma. The C/EBP family of transcription factors regulates viral and cellular CCAAT/enhancer element-mediated transcription. C/EBP proteins contain the bZIP region, which is characterized by two motifs in the C-terminal half of the protein: a basic region involved in DNA binding and a leucine zipper motif involved in dimerization. The C/EBP family consist of several related proteins, C/EBP alpha, C/EBP beta, C/EBP gamma, and C/EBP delta, that form homodimers and that form heterodimers with each other. CCAAT/enhancer binding protein gamma may cooperate with Fos to bind PRE-I enhancer elements. Two transcript variants encoding the same protein have been found for this gene. [provided by RefSeq, Nov 2011] (NCBI Entrez Gene Database, 1054)
Link: https://ncbi.nlm.nih.gov/gene/1054
